# BRD-A45498368_WYE-125132_HME1_3_h_1.11_um

Organism: Homo sapiens
Source: Harmonizome dataset LINCS L1000 CMAP Signatures of Differentially Expressed Genes for Small Molecules
Set type: small molecule perturbation
Association: gene-small molecule associations by differential expression of gene following small molecule perturbation
Measurement: gene expression by L1000 assay

Increased expression (71):
PRG2, ABCA1, OLFML2A, POSTN, SLC16A6, MAFF, PDGFRA, UBXN7, PMAIP1, CITED2, BIRC2, LITAF, APOD, CHIC2, PPP1R15A, MEF2C, SYNE2, CXCL2, AKAP13, CBLB, ARID5B, NRIP1, BTG1, MYH11, TBX2,
CSRP1, FAS, RGCC, KLF9, OSBPL1A, HOMER1, ATF3, KLHL21, DNAJB2, GNPTAB, TNFAIP3, IGF1R, ITM2A, ACTG2, HBP1, CD55, PLAUR, SEMA3C, WASHC4, TCIM, SULT1C2, TSC22D3, GADD45B, SAT1, STX1A,
NPC1, NT5E, ENC1, UGCG, VNN1, COL5A2, HOXC6, GPRC5B, IQCK, IER3, FOSB, KLF6, ICAM1, PTGS2, KLF5, KLF2, KRT17, ACTA2, KLF4, IRS2, CXCL3

Decreased expression (40):
- 1060P11.3
- AGT (angiotensinogen)
- AHSG (alpha 2-HS glycoprotein)
- AKR1C3 (aldo-keto reductase family 1 member C3)
- ALB (albumin)
- APOA2 (apolipoprotein A2)
- CCNE2 (cyclin E2)
- CCR2 (C-C motif chemokine receptor 2)
- CD74 (CD74 molecule)
- CDC25A (cell division cycle 25A)
- CDH2 (cadherin 2)
- CFB (complement factor B)
- DACH1 (dachshund family transcription factor 1)
- DDIT4 (DNA damage inducible transcript 4)
- EIF5A (eukaryotic translation initiation factor 5A)
- FGG (fibrinogen gamma chain)
- GATM (glycine amidinotransferase)
- GNAS (GNAS complex locus)
- GPI (glucose-6-phosphate isomerase)
- GSTA1 (glutathione S-transferase alpha 1)
- IFRD2 (interferon related developmental regulator 2)
- KRT13 (keratin 13)
- LAPTM4B (lysosomal protein transmembrane 4 beta)
- LAPTM5 (lysosomal protein transmembrane 5)
- LEF1 (lymphoid enhancer binding factor 1)
- LYZ (lysozyme)
- MAP1B (microtubule associated protein 1B)
- MXRA7 (matrix remodeling associated 7)
- PDZK1IP1 (PDZK1 interacting protein 1)
- PGAM1 (phosphoglycerate mutase 1)
- PLIN2 (perilipin 2)
- PRSS2 (serine protease 2)
- RRS1 (regulator of ribosome synthesis 1)
- S100A7 (S100 calcium binding protein A7)
- SERPINA1 (serpin family A member 1)
- SFN (stratifin)
- SPTSSA (serine palmitoyltransferase small subunit A)
- TF (transferrin)
- XIST (X inactive specific transcript)
- YWHAE (tyrosine 3-monooxygenase/tryptophan 5-monooxygenase activation protein epsilon)
